# CRCGN013_HEPG2_24H:N03

Organism: Homo sapiens
Source: Harmonizome dataset Carcinogenome Chemical Perturbation Carcinogenicity Signatures
Set type: small molecule perturbation
Association: gene-small molecule perturbation associations by differential expression of gene following small molecule perturbation
Measurement: gene expression by L1000 assay

chlorobenzene 9.9 um perturbation at 24 h in HEPG2 (Carcinogenome)

Increased expression (35):
P4HTM SLC27A3 SYNGR3 MINDY1 NOTCH1 HDGFL3 ADGRE5 IKZF1 NENF GPER1 PRKX MLLT11 HLA-DMA CTSL STIMATE EGF MSRA ABCC5 GATA3 PRR15L VAV3 CRTAP PPARG KDM5A HOXB5
IKBKE ZNF589 CCR8 SACM1L AOAH PLSCR1 MITF MKNK1 FPR3 FGL2

Decreased expression (40):
ZW10, CDKN1B, NGRN, CAB39, ZDHHC6, SMNDC1, IARS2, ARID5B, GOLT1B, SCAND1, FBXL12, PECR, C2CD5, TSEN2, LDHD, RGS2, ADI1, ITFG1, VDAC1, HMGCS1, FABP5, KDM3A, SESN1, CHEK1, SLC35F2,
TLCD3A, GNAS, PCNA, TCTN1, LSM6, PCK2, ST6GALNAC2, DUSP11, GLOD4, BPNT2, DNTTIP2, XPNPEP1, TRIB3, THRAP3, FAIM
